# BF-02-AC95_10uM

Organism: Homo sapiens
Source: Harmonizome dataset NIBR DRUG-seq U2OS MoA Box Gene Expression Profiles
Set type: drug perturbation
Association: gene-drug perturbation associations by differential expression of gene following drug perturbation
Measurement: gene expression by RNA-seq

Dose=10uM, 3,3'-((Propane-2,2-diylbis(2,6-dibromo-4,1-phenylene))bis(oxy))bis(1-morpholinopropan-2-ol), beta-Amyloid (Abeta) Aggregation Inhibitors targeting APP (Novartis, 3090938)

Increased expression (16):
SCD DDIT4 FDPS FDFT1 TMEM97 NPC2 ERG28 NUPR1 TRIB3 FASN AVPI1 SQSTM1 SH3D19 FADS2 LMBR1 PHGDH

Decreased expression (4):
TAGLN, COTL1, CPA4, JPT1

Link: https://pubchem.ncbi.nlm.nih.gov/compound/3090938
